Organism: Homo sapiens
Source: Harmonizome dataset CM4AI KOLF21J CRISPRi Gene Perturbation Atlas
Set type: gene perturbation
Association: gene-gene perturbation associations by differential expression of gene A following perturbation of gene B
Measurement: gene expression by RNA-seq

Increased expression (295):
PVR ARNT2 DDB2 RING1 KLHDC10 ZC3HC1 COMMD7 COQ8B PDHX ZNF134 TPCN1 CIRSR SNX4 TCEAL5 PACS1 MPC1 STARD13 PLEKHG3 SLC35D4 CNKSR2 ABHD8 HPRT1 SCCPDH KAT14 MAST4
FMR1 DIS3L ZNF891 STAM2 FBXL2 RAB25 GPR158 PLCG1 NCMAP ACVR1B PPP1R9B CPNE8 ZDHHC1 SRFBP1 TNK1 SLU7 NPHP4 PCOLCE2 GARIN1B CD96 MVD ECSIT CDH7 RP1L1 ADAMTS2
JAG2 ALG1L2 SHOC1 COLEC11 ZNG1A DEGS1 NBPF19 ERN1 ESRRA FNDC10 SMIM47 OFD1 SCAF1 SLC26A11 PARM1 SDF4 JDP2 NALCN RPUSD1 CD74 FOXO3B NSMF NT5DC3 TCL1A ZBTB41
DNAAF10 APLF SART1 CCDC60 ZNF800 SAP30L GPR137B AP1M1 DCUN1D3 RNF43 BMP8A MEF2C MCOLN2 ATP6V0E2 TBCE NUP42 TSPAN2 PAFAH2 TBC1D2 SPC24 RIOX2 IQGAP3 UBE2E1 STON1 DPY19L1
CAVIN1 STPG1 SOCS4 ARFGAP1 RDH5 ASB1 ZNF529 DARS2 SOHLH2 CC2D1B KCNQ4 STMN2 RIPOR1 RGP1 PKD2L2 ANO4 UFD1 IFIT1B NBPF12 PPM1J CABYR GSS PIK3CD GCAT MAD2L1BP
ZBTB11 MAP1LC3A IL1RAPL2 SLC35D2 MARCHF3 DPF1 ERBB4 ARHGDIG CETN3 ZNF580 CTH CATSPER4 DEDD2 SLC12A9 C1QTNF3 CASTOR2 LZTS1 COG3 COG8 ESR2 SLC9A6 MYH15 CCNQ IL27RA SAT2
PRXL2C XPNPEP1 APPL2 FHL3 KIF7 TBC1D14 ZNF789 DGCR8 NRM DNAJC16 MRPS18B ZNF549 WDR45 HMGCS1 TMEM201 CNTNAP1 ABTB1 TADA3 SPOP ARHGAP42 NEK4 MRPL42 FBXO30 GGPS1 PALM3
LRRC47 ZNF136 ERICH2 TTLL10 NMT1 RBFOX3 PLBD1 SNTA1 UBQLN4 LHFPL3 WDR3 TMBIM1 RPGRIP1 PEX11G ERF NCOA6 SLC38A7 SMARCC2 GTF2H4 CKMT1A ZFP41 FAM204A PDXP FAM149A SERPINB8
ADCY10 GDPGP1 STRA6 SMIM13 VARS2 CCDC180 ADARB1 IFRD1 CDRT4 P2RX5 ENO2 RELT TRAPPC9 MAPT ANTXR2 STIM1 MESP2 COL9A3 ATF6B MACROD1 TMEM150C KIF25 OSMR MACC1 MIF4GD
COL2A1 ST8SIA2 MARVELD1 MSL1 CLEC2L CRELD2 NMRK2 KCTD7 CPT2 ANXA4 ANXA3 INTS4 GMPR2 DEMA1 RNF5 ROGDI PTCD1 TRUB2 DDX20 MMP21 ZFYVE28 MYO1C CHD1L ATP1A2 SDK2
FBXL13 TCEAL3 GYS1 NOL12 ARRB1 ZBTB1 KIF26B ACTR1A ACAD11 SUN1 DISC1 SLC27A2 C3orf49 TBC1D25 ZKSCAN2 PPEF1 CLPSL2 ARL10 AGBL2 LRRC34 TMEM45A NDUFAF5 KCNH2 B4GAT1 TMEM182
CCDC74A TRPM4 NOS1 NUP88 DDX19B ZFHX4 CITED2 UBAP1 FERMT1 MME CPXM2 PLXNB1 SLC27A6 SLC35E3 EXOG CAD RAP1GAP2 GFPT1 SFRP2 AGO2

Decreased expression (205):
MRPL21, USP11, INVS, SUGT1, EPC2, TAF12, MRPL13, FASTKD1, IFITM3, CDC14B, GNA13, RAD1, MRPL44, HIBCH, AOPEP, ELOB, NAE1, FGF13, ARIH2, ESD, NIPAL1, FUNDC2, BUD31, ICE2, PPIL1,
PPDPF, SEMA3A, ANXA2, SLC25A4, GLTP, UBE2R2, SLC25A33, TSR2, NET1, CNMD, HTR1F, INIP, DZIP3, COX20, SPP1, SMAP1, TTL, PLK4, CCDC34, DYNC2H1, IMPA2, TUSC2, RSPO4, CNTNAP3, EMC10,
RPUSD2, ZNF107, SNX3, ARL17A, C19orf25, PSMC4, HAUS4, EEFSEC, AP2S1, MRPL55, KATNA1, FBLIM1, ANKS6, RRAS, FIBP, ADAMTS1, RACGAP1, ST6GALNAC5, AHCYL2, PIP5K1C, GOT1, NDUFB10, CNIH4, BAZ1A, APOBEC3C,
BLCAP, NIN, MOSMO, SPRING1, GRK3, NEMP1, BORCS5, PLPBP, EFL1, CRYBG1, COMMD5, SEPHS1, PUSL1, UBAP2, ZNF439, UCP2, CDK5RAP3, BOP1, LRGUK, NFE2L2, CLDN7, ZIC5, RPN1, HJURP, HADH,
POP7, C21orf91, PRR11, PHKA2, AMPH, SLC60A2, TRUB1, HIPK2, DYNC1LI2, CHMP2A, ERCC8, FAHD2A, HERC1, MRPL46, NDFIP2, RAB39A, WDR75, FAM193A, AGAP6, TRABD2B, BAG4, TWF2, MAPK10, ANAPC5, ARHGAP21,
GAB1, FAM20B, YRDC, NPTN, ADNP2, ELOF1, MPLKIP, BSCL2, UBQLN1, COPS7B, BTG3, MBP, MZT2A, OXA1L, POU6F2, ZNF708, LRPAP1, NOL4L, ARHGEF2, MAEA, CDC14A, EPS15, IGSF9B, FKBP1B, DBNDD2,
SUCO, OGFOD1, LTN1, LPCAT1, ATAD3A, MORC3, FBXL12, DR1, CHD2, PIKFYVE, ZFP36L2, NUP62CL, GNB2, NPTXR, TANK, ARMCX4, ARMCX1, N4BP2L2, MT1G, CBFA2T2, HLA-B, OXNAD1, BNIP3L, PIK3R2, SEC31A,
UAP1, HSD17B10, PGLS, GNB5, ITGB3BP, SLC71A2, ARL5A, CCDC136, PSMD13, ENPP1, WDR82, POLR1B, RNF168, RAVER2, SRM, ZFP64, EXOSC3, PTRHD1, TAB2, NRIP1, PRRC1, ABCE1, NCBP2, PRMT3, NELFE,
N4BP1, POP5, RTKN2, CTNNBL1, SRP54

Gene set: TTI1
TELO2 interacting protein 1.  (NCBI Entrez Gene Database, 9675)
